Organism: Homo sapiens
Source: Harmonizome dataset Tahoe Therapeutics Tahoe 100M Perturbation Atlas
Set type: drug perturbation
Association: gene-drug perturbation associations by differential expression of gene following drug perturbation
Measurement: gene expression by RNA-seq

Increased expression (100):
CXCL8, HSPA5, CADM1, HSP90B1, TRIO, NAMPT, NDRG1, IER3, FNDC3B, EXT1, SPOCK1, CDH13, MRTFA, MT2A, SOD2, CALR, SLC39A14, JARID2, MTDH, HIVEP2, HILPDA, ALCAM, ADM, TM4SF1, IL6,
TFG, SERPINE2, GOLGA4, GNB1, VIM, PTK2, TRAM1, FGFR1, RAB1A, HIP1, RLF, NR3C1, ERO1A, COL1A2, ANKRD11, PPP1R15A, ELL2, USP3, RND3, ZNF292, HYCC1, P4HA1, CTNNA1, KCNMA1, TMSB10,
TMEM158, SLC4A7, RAB2A, PTMA, SLC5A3, MARCHF6, HIPK2, SP100, RASA2, RYBP, YWHAZ, DYRK1A, ATP13A3, EEF2, QKI, PLOD2, LIMS1, ARRDC3, ST3GAL1, RAB6A, UGCG, CCNY, SPAG9, NAP1L1, COPA,
HOOK2, TNFRSF10B, IRF1, MMAB, MED13L, KHDRBS3, PDIA6, P4HA2, GPBP1, MAP4, PNPLA8, ZC3HAV1, TMEM39A, STAT3, ESYT2, PICALM, TPM4, CANX, COL3A1, TRA2A, GNAS, FMNL2, MACF1, PFKFB4, EIF3E

Decreased expression (100):
- FN1 (fibronectin 1)
- PSD3 (pleckstrin and Sec7 domain containing 3)
- COL6A3 (collagen type VI alpha 3 chain)
- TFPI (tissue factor pathway inhibitor)
- ZBTB20 (zinc finger and BTB domain containing 20)
- IGFBP3 (insulin like growth factor binding protein 3)
- PRELID2 (PRELI domain containing 2)
- COL5A1 (collagen type V alpha 1 chain)
- GAPDH (glyceraldehyde-3-phosphate dehydrogenase)
- DST (dystonin)
- GBE1 (1,4-alpha-glucan branching enzyme 1)
- HMGA2 (high mobility group AT-hook 2)
- SEMA5A (semaphorin 5A)
- PDE4D (phosphodiesterase 4D)
- ADAMTS6 (ADAM metallopeptidase with thrombospondin type 1 motif 6)
- MICAL2 (microtubule associated monooxygenase, calponin and LIM domain containing 2)
- ITPR2 (inositol 1,4,5-trisphosphate receptor type 2)
- MAGI2 (membrane associated guanylate kinase, WW and PDZ domain containing 2)
- IMMP2L (inner mitochondrial membrane peptidase subunit 2)
- EPHB1 (EPH receptor B1)
- CNTN5 (contactin 5)
- VPS13B (vacuolar protein sorting 13 homolog B)
- LTBP1 (latent transforming growth factor beta binding protein 1)
- LOX (lysyl oxidase)
- POTEF (POTE ankyrin domain family member F)
- MAP1B (microtubule associated protein 1B)
- ASPH (aspartate beta-hydroxylase)
- EGFR (epidermal growth factor receptor)
- SMYD3 (SET and MYND domain containing 3)
- TNS3 (tensin 3)
- ADAM12 (ADAM metallopeptidase domain 12)
- ATXN1 (ataxin 1)
- BBS9 (Bardet-Biedl syndrome 9)
- ABCA1 (ATP binding cassette subfamily A member 1)
- FER (FER tyrosine kinase)
- COL6A1 (collagen type VI alpha 1 chain)
- TOP2A (DNA topoisomerase II alpha)
- FBN1 (fibrillin 1)
- PIEZO2 (piezo type mechanosensitive ion channel component 2)
- TRPS1 (transcriptional repressor GATA binding 1)
- CENPF (centromere protein F)
- EXOC4 (exocyst complex component 4)
- AGAP1 (ArfGAP with GTPase domain, ankyrin repeat and PH domain 1)
- SLC24A3 (solute carrier family 24 member 3)
- DPYD (dihydropyrimidine dehydrogenase)
- GLIS3 (GLIS family zinc finger 3)
- NREP (neuronal regeneration related protein)
- VEGFA (vascular endothelial growth factor A)
- SCD (stearoyl-CoA desaturase)
- VCL (vinculin)
- PRR16 (proline rich 16)
- PFN1 (profilin 1)
- PDE3A (phosphodiesterase 3A)
- ANTXR2 (ANTXR cell adhesion molecule 2)
- HMGA1 (high mobility group AT-hook 1)
- NALF1 (NALCN channel auxiliary factor 1)
- SBF2 (SET binding factor 2)
- KLF12 (KLF transcription factor 12)
- EBF1 (EBF transcription factor 1)
- ITPR1 (inositol 1,4,5-trisphosphate receptor type 1)
- NAV1 (neuron navigator 1)
- ITGA11 (integrin subunit alpha 11)
- NKAIN3 (sodium/potassium transporting ATPase interacting 3)
- MBNL1 (muscleblind like splicing regulator 1)
- STAU2 (staufen double-stranded RNA binding protein 2)
- LOC112694756 (uncharaterized LOC112694756)
- NRG3 (neuregulin 3)
- KLF7 (KLF transcription factor 7)
- TENM3 (teneurin transmembrane protein 3)
- WWTR1 (WW domain containing transcription regulator 1)
- MBD5 (methyl-CpG binding domain protein 5)
- KIRREL3 (kirre like nephrin family adhesion molecule 3)
- SCMH1 (Scm polycomb group protein homolog 1)
- CPQ (carboxypeptidase Q)
- JAK2 (Janus kinase 2)
- MYLK (myosin light chain kinase)
- NRP1 (neuropilin 1)
- RAD51B (RAD51 paralog B)
- SMAD3 (SMAD family member 3)
- TIMP3 (TIMP metallopeptidase inhibitor 3)
- PRSS23 (serine protease 23)
- WDR27 (WD repeat domain 27)
- LAMC1 (laminin subunit gamma 1)
- TPM1 (tropomyosin 1)
- SLC6A6 (solute carrier family 6 member 6)
- PTPRK (protein tyrosine phosphatase receptor type K)
- METTL15 (methyltransferase 15, mitochondrial 12S rRNA N4-cytidine)
- DCBLD2 (discoidin, CUB and LCCL domain containing 2)
- RANBP17 (RAN binding protein 17)
- ABLIM3 (actin binding LIM protein family member 3)
- BCAS3 (BCAS3 microtubule associated cell migration factor)
- TAS2R14 (taste 2 receptor member 14)
- PHLDA1 (pleckstrin homology like domain family A member 1)
- ACACA (acetyl-CoA carboxylase alpha)
- SUPT3H (SPT3 homolog, SAGA and STAGA complex component)
- BNC2 (basonuclin zinc finger protein 2)
- MTHFD1L (methylenetetrahydrofolate dehydrogenase (NADP+ dependent) 1 like)
- BNIP3L (BCL2 interacting protein 3 like)
- ARID1B (AT-rich interaction domain 1B)
- UBE2E2 (ubiquitin conjugating enzyme E2 E2)

Gene list: Abemaciclib_HS-578T
Abemaciclib perturbation in HS-578T cell line (Tahoe Therapeutics)
